Set: GSK3A knockdown 96h HEPG2
Species: Homo sapiens
Database: Enrichr library L1000 Kinase and GPCR Perturbations
Set type: genes differentially expressed after knockdown, knockout, mutation or overexpression of the named gene
Resource: https://clue.io/

Up-regulated or higher (300):
AAMDC, ABCD2, ABHD8, ACSL6, ADAM3A, ADAMTS13, ADGB, ADPRH, AGFG2, AKIRIN2-AS1, ALPP, ANKMY1, ANKS1B, ARNT, ASMT, ATF7, ATG3, ATN1, ATXN3, AURKC, B3GALT1, BCAP29, BCL2, BMAL2, C22orf31,
C5AR2, CACNA1G, CADPS, CALCR, CCDC144A, CCT8, CCT8L2, CDH12, CDKL1, CFAP43, CHRNB3, CLCN1, COLQ, COQ8B, CST8, CYLC1, CYRIB, CZIB, DAB1, DCAF4, DCLK2, DDO, DDR1-DT, DDX49, DIAPH2-AS1,
DLGAP2, DNAH3, DNAH9, DOC2B, DOK2, DOT1L, DRD2, EEA1, EFCAB6, EFNA5, EFR3B, ELAVL2, ELK1, ERC2-IT1, FAIM2, FAM76A, FBXO24, FERRY3, FFAR3, FLJ11292, FLJ11710, FNDC11, FOS, FSTL4, GAN,
GARNL3, GDNF, GDPD5, GLI1, GLP1R, GNAT2, GNAT3, GNB1L, GOLGA6A, GP6, GPATCH4, GPR63, GPR75, GRAP, GRIA3, GRK3, GRM7, H3C8, H4C2, HCN4, HCRTR1, HCRTR2, HERC2P3, HIPK3, HOXA3,
HOXA6, HOXC8, HS3ST3B1, HTR5A, HYAL4, IFNA16, IFNA2, IFNA4, IFNA5, IFNA6, IFNA7, IFT22, IKZF1, IKZF3, IMPDH2, IMPG2, INTS13, IRS4, ISOC1, KCNA4, KCNH4, KCNJ5, KCNK7, KDM5A, KIAA1549L,
KIF17, KIF1A, KIF26B, KIF5C, KIR2DL4, KIR2DS4, KLHL1, KLHL12, KLHL20, KMT2D, KNTC1, KRT38, KRT83, KRT85, L3MBTL1, LGALS9, LIMS3, LINC00474, LINC01558, LOC100131510, LOC100272228, LOC100507164, LOC646934, LOC647070, LPAL2,
LRRC37BP1, LRRN2, LZTS1, MAGIX, MAGOH2P, MAPK11, MAU2, MBL1P, MCF2, MCM3AP, MEG3, MGAT3, MGAT5, MGC13053, MMP16, MPPED1, MYH7B, MYO7B, NENF, NEU2, NEURL1, NEUROD4, NF1, NPHP1, NPVF,
NUDT7, NXF2, NXPH4, NYX, ONECUT1, OR10H1, OR3A3, OR7C1, OR7E19P, OR7E24, PCDH11X, PCDHA2, PCDHB1, PCDHB12, PCDHB17P, PCNX1, PDE12, PDE3A, PDE7B, PEX5L, PGGT1B, PHF24, PHTF2, PIK3R3, PIN1P1,
PKD1L1-AS1, PLA2R1, PLCB2, PMCHL1, PMS2P4, POLR2J4, PPFIA2, PPFIA3, PPP4R2, PRDM13, PRKAR1B, PRLH, PRLR, PTTG2, RAP1A, RAPGEF3, RASSF8, RBMY2FP, RFPL1, RGS6, RHO, RIMS1, RNLS, RPA4, RPE65,
RPL23AP53, RPL7, RPS12, RRH, RSU1, RUNX2, SEMA6D, SGCD, SHC3, SIGLEC7, SIKE1, SKIL, SLC1A2, SLC25A30, SLC30A4, SLC4A5, SLC4A8, SLC7A10, SNAPC2, SNAPC3, SPACA1, SPATA1, SPO11, STAT2, STK10,
STRN, SULT1E1, SUMO4, TAOK2, TAPT1, TAS2R3, TAS2R8, TAS2R9, TBX1, TBX6, TBXA2R, TCP10L, TEX12, TIMM8A, TLL2, TLX2, TMEM212, TMOD2, TNR, TP53I11, TRAPPC2L, TRIM3, TRIM46, TRMT44, TSBP1,
TSC22D3, TSHZ2, TTYH1, TUB, UTP25, VAPB, VHL, VN1R1, WIF1, WNT3, XIAP, ZBTB7A, ZFR, ZNF214, ZNF224, ZNF235, ZNF362, ZNF460, ZNF471, ZNF484, ZNF576, ZNF613, ZNF667, ZSCAN2, ZSCAN5A

Down-regulated or lower (300):
ABCA11P, ABCD4, ACAD10, ACIN1, ACR, ACTB, ACTG1, ADAM7, ADAMTS2, ADGRG1, ADRA1D, ADRB1, AKAP8, ALKBH1, AMELY, AMOT, ANKZF1, AP2M1, AP2S1, APBB1, APPBP2, ARFGEF2, ARMH3, ASIC4, AVP,
B3GAT3, BACH2, BBS7, BFSP2, BMP8B, BNIP3, BNIP3L, BTBD7, BTN1A1, BTN2A3P, C14orf93, CABP2, CACNG2, CALCB, CAMK2N1, CARD10, CCR6, CD72, CDK13, CDKN2AIP, CEP131, CEP162, CEP250, CFL1, CHIA,
CHRD, CHRNA6, CHST11, CHST3, CLPP, CLSTN1, CLTB, CNDP2, COG2, CRISP1, CRKL, CSTF3, DCAF10, DCTN1, DDX47, DGKG, DGUOK, DHRS12, DHRS7, DHX8, DIS3, DNAJB12, DRD5, DUSP13B, EAPP,
EGLN1, ELAC1, EP400, ETV2, EVC, EVPL, FAM215A, FAM53B, FER1L4, FKBPL, FMO1, FOXB1, FOXD2, FOXD3, FPR1, FSCN2, G6PC3, GABRQ, GFOD2, GLE1, GLG1, GLRA1, GNAS, GNL3LP1, GOSR2,
GPN1, GPR107, GPR37L1, GRID2, GRIP1, GUCA1B, GUCY2F, H4C7, HDHD3, HINFP, HMGA2, HOOK2, HOXD9, HR44, HSD17B11, HTR1D, HTR6, HTT, IGF2-AS, IL17A, IL1RN, IL21R, INTS15, IPPK, IVL,
KANK1, KCNA3, KCNC2, KCNIP2, KDM3B, KDSR, KHNYN, KRT18, KRT8, LARGE1, LINC01587, LLPH, LOC100131825, LOC100507619, LPGAT1, LRAT, LRCH3, LSG1, MAN1A2, MARF1, MAT2B, MBIP, MC3R, MCMBP, MCPH1,
MDC1, MED20, MIA2, MIR600HG, MKKS, MOS, MRPS18C, MSRB2, MT1X, MTMR14, MTMR4, MTOR, MUC3A, NAGLU, NCKIPSD, NCR1, NDUFV2, NOL4, NOP14-AS1, NPBWR2, NR2F6, NRL, OLAH, OR10H2, OVOL1,
P2RX2, PABPC1, PCNA, PCNP, PDX1, PFKFB1, PFKFB4, PHLPP2, PIAS1, PIGO, PIK3R4, PLA2G2F, PLEKHG6, POMT1, POU3F4, PPP1R2, PPP2R2D, PPP2R5A, PPP6R3, PRDM11, PRDM4, PRKDC, PSMB5, PSMD2, PSPN,
PTPN1, PTPN3, PVT1, RABIF, RAE1, RMND5A, RMND5B, RPL12, RPL13A, RPL19, RPL23, RPL29, RPL7A, RPLP0, RPS16, RPS19, RPS20, RPS24, RPS3A, RPS6, RXFP3, SARDH, SCNN1B, SDF2L1, SEC14L3,
SEMA3B, SETBP1, SETMAR, SHPK, SIGLEC8, SIRT5, SLC16A7, SLC19A3, SLC2A4, SLC38A2, SMAD4, SNTB2, SNX6, SORBS1, SOX14, SPAG11A, SPTAN1, SRGAP2, ST8SIA2, STRADA, SUN2, SURF1, SVEP1, SZRD1, TAB1,
TBL1Y, TBXAS1, TEDAR, THOC5, TIA1, TMEM80, TNK2, TNKS, TPD52L2, TRAK1, TRAPPC8, TRBV10-2, TRMO, TRMT9B, TSSK1B, TTC12, TTC21B, TTC31, TTLL5, TUBG2, UBC, UBE2D1, UBE4B, UBP1, ULK4,
UPK2, USP19, USP24, VAX2, VDAC1, VIPR2, VPS13D, VPS45, VPS54, WDR25, XCR1, ZBTB14, ZC3H13, ZDHHC3, ZER1, ZNF142, ZNF219, ZNF24, ZNF37BP, ZNF510, ZNF76, ZNF764, ZNF771, ZNF839, ZSWIM1
